# MED11

Organism: Homo sapiens
Source: CM4AI KOLF21J CRISPRi Gene Perturbation Atlas, Harmonizome

Up-regulated genes (193):
MZB1 CATSPER3 GOLGA6L10 QTRT2 AK5 NR2E3 ARL14EPL KMO MYF6 SCN2B WFDC13 TMEM210 HSPB7 TSSK6 OR56A4 TREM2 TEX38 KCNE1 FRG2C TEX35 TCP11L2 TUBB8B CAGE1 NABP1 AFM
RIMS4 FAIM2 ZNF431 ZNF596 NEK10 SRFBP1 MAGEA2 TOX4 MPHOSPH9 FBXO48 SAMSN1 PTPN20 IL12B THSD8 OIT3 CXCL2 PLAT GLIS2 GRIN1 RFPL2 MYO7A MYH15 ANKRD30A ACADL MUC20
EGFL6 FCN3 ULK3 TGM6 CRYGB GABPB1 PIK3C2G TOP6BL FGF23 TECR SLC38A3 ANKRD33 FPR1 DNM2 ZNF37A OSMR ZNF662 OR9Q1 CALHM3 ITGBL1 CNGB1 VAV1 TPTE B4GALNT2 RMP24
PLK5 TEX52 C20orf204 ICAM4 PTGER1 DRC1 CES4A MAB21L3 GNL2 DPY19L3 CASP4 GRIA2 OSR2 CCM2 TBX10 SMIM26 CPLX4 GPR20 LMNB2 PKD2L1 LPAR5 EVPLL GJE1 IFNL4 CCDC9
PIGZ P2RX7 AWAT2 ASTL GNLY NCK1 CABS1 CNR2 PLA2G4D ZNF257 ARL6IP5 TMIGD2 GCOM1 RCL1 EFCAB9 ARHGDIG KLK2 ZNF394 SLC17A8 GNAT2 CEMP1 SSPN PTPN7 TENT5C C2orf72
KIF21B SLC6A17 CELA3A RHCG BRINP2 NAT1 RAB5A APOBEC4 KCNA6 SLC25A31 C10orf67 FRK CDKL4 RBBP6 OR52H1 CATIP LAX1 POU3F2 NT5DC3 KLHL10 TPSB2 SPHKAP CISD2 SLC23A3 TRIM50
DYTN PPP4R3B ZBED6 RASSF6 LOC124905976 WT1 TSPAN32 CELF6 RNF39 FOXG1 FOXF1 DCAF4L1 RAB44 LCP2 RAB29 SH2D7 MAB21L1 GRAP KSR1 ASAH2B CLUL1 SPDYE6 OLFM4 GCNT3 MRLN
PITX3 OTOF SLIT1 GPR150 DNASE2B EDDM3A STMND1 ATOH1 CHRNA2 H2BK1 CD14 TACR2 SP140L PRRT1B ELAVL4 GPR22 TBX20 MT1M
